Hydroxyurea_LS 180
Homo sapiens, Harmonizome dataset Tahoe Therapeutics Tahoe 100M Perturbation Atlas

Hydroxyurea perturbation in LS 180 cell line (Tahoe Therapeutics)

Set type: drug perturbation
Association: gene-drug perturbation associations by differential expression of gene following drug perturbation
Measurement: gene expression by RNA-seq

Increased expression (100):
- EREG (epiregulin)
- MDM2 (MDM2 proto-oncogene)
- RPS12 (ribosomal protein S12)
- ZFAND3 (zinc finger AN1-type containing 3)
- ONECUT3 (one cut homeobox 3)
- MED13L (mediator complex subunit 13L)
- S100P (S100 calcium binding protein P)
- AREG (amphiregulin)
- RPS8 (ribosomal protein S8)
- RPL26 (ribosomal protein L26)
- FLNB (filamin B)
- FAM13A (family with sequence similarity 13 member A)
- MON2 (MON2 regulator of endosome-to-Golgi trafficking)
- RPL5 (ribosomal protein L5)
- RPL13A (ribosomal protein L13a)
- ISG15 (ISG15 ubiquitin like modifier)
- AGAP1 (ArfGAP with GTPase domain, ankyrin repeat and PH domain 1)
- SPAG9 (sperm associated antigen 9)
- RPL37A (ribosomal protein L37a)
- KLF5 (KLF transcription factor 5)
- MBNL2 (muscleblind like splicing regulator 2)
- RPS23 (ribosomal protein S23)
- EXT1 (exostosin glycosyltransferase 1)
- RPLP2 (ribosomal protein lateral stalk subunit P2)
- PUM2 (pumilio RNA binding family member 2)
- GOLGA4 (golgin A4)
- TAF15 (TATA-box binding protein associated factor 15)
- ANKRD17 (ankyrin repeat domain 17)
- WSB1 (WD repeat and SOCS box containing 1)
- GRB10 (growth factor receptor bound protein 10)
- RAP1B (RAP1B, member of RAS oncogene family)
- PPP2R2A (protein phosphatase 2 regulatory subunit Balpha)
- FNDC3A (fibronectin type III domain containing 3A)
- BTBD9 (BTB domain containing 9)
- TNFRSF10B (TNF receptor superfamily member 10b)
- COG5 (component of oligomeric golgi complex 5)
- RBM39 (RNA binding motif protein 39)
- RNF145 (ring finger protein 145)
- ANTXR2 (ANTXR cell adhesion molecule 2)
- RAB1A (RAB1A, member RAS oncogene family)
- RPS3 (ribosomal protein S3)
- SLC7A11 (solute carrier family 7 member 11)
- B2M (beta-2-microglobulin)
- RPL36 (ribosomal protein L36)
- RPL17-C18orf32 (RPL17-C18orf32 readthrough)
- ANKRD11 (ankyrin repeat domain 11)
- UBE2D3 (ubiquitin conjugating enzyme E2 D3)
- RPS29 (ribosomal protein S29)
- GFPT1 (glutamine--fructose-6-phosphate transaminase 1)
- PRELID2 (PRELI domain containing 2)
- SEC31A (SEC31 homolog A, COPII component)
- ALCAM (activated leukocyte cell adhesion molecule)
- MXD1 (MAX dimerization protein 1)
- ESYT2 (extended synaptotagmin 2)
- AP3B1 (adaptor related protein complex 3 subunit beta 1)
- OGA (O-GlcNAcase)
- TAF1D (TATA-box binding protein associated factor, RNA polymerase I subunit D)
- CTNNB1 (catenin beta 1)
- WAC (WW domain containing adaptor with coiled-coil)
- HMGA1 (high mobility group AT-hook 1)
- AKAP9 (A-kinase anchoring protein 9)
- TTC3 (tetratricopeptide repeat domain 3)
- RPS17 (ribosomal protein S17)
- KMT2C (lysine methyltransferase 2C)
- FBXW7 (F-box and WD repeat domain containing 7)
- BACE2 (beta-secretase 2)
- LPP (LIM domain containing preferred translocation partner in lipoma)
- BIRC6 (baculoviral IAP repeat containing 6)
- RPS2 (ribosomal protein S2)
- FOXO1 (forkhead box O1)
- ESRP1 (epithelial splicing regulatory protein 1)
- SLMAP (sarcolemma associated protein)
- PSME4 (proteasome activator subunit 4)
- GBE1 (1,4-alpha-glucan branching enzyme 1)
- MCTP2 (multiple C2 and transmembrane domain containing 2)
- GSK3B (glycogen synthase kinase 3 beta)
- ZC3HAV1 (zinc finger CCCH-type containing, antiviral 1)
- RPS25 (ribosomal protein S25)
- ARID4B (AT-rich interaction domain 4B)
- PNISR (PNN interacting serine and arginine rich protein)
- ZMYM2 (zinc finger MYM-type containing 2)
- PTPRR (protein tyrosine phosphatase receptor type R)
- RREB1 (ras responsive element binding protein 1)
- ZNF292 (zinc finger protein 292)
- LUC7L3 (LUC7 like 3 pre-mRNA splicing factor)
- KMT2E (lysine methyltransferase 2E (inactive))
- NBAS (NBAS subunit of NRZ tethering complex)
- VEGFA (vascular endothelial growth factor A)
- FNDC3B (fibronectin type III domain containing 3B)
- RPL31 (ribosomal protein L31)
- SSR1 (signal sequence receptor subunit 1)
- PARD3 (par-3 family cell polarity regulator)
- BBX (BBX high mobility group box domain containing)
- ASCC3 (activating signal cointegrator 1 complex subunit 3)
- ZFC3H1 (zinc finger C3H1-type containing)
- KDM6A (lysine demethylase 6A)
- NCOR1 (nuclear receptor corepressor 1)
- LMO7 (LIM domain 7)
- CTNND1 (catenin delta 1)
- TNKS (tankyrase)

Decreased expression (100):
- HSP90B1 (heat shock protein 90 beta family member 1)
- GAPDH (glyceraldehyde-3-phosphate dehydrogenase)
- ATP1B1 (ATPase Na+/K+ transporting subunit beta 1)
- EZR (ezrin)
- HSP90AB1 (heat shock protein 90 alpha family class B member 1)
- SLC12A2 (solute carrier family 12 member 2)
- KRT18 (keratin 18)
- HSPD1 (heat shock protein family D (Hsp60) member 1)
- FTH1 (ferritin heavy chain 1)
- DSPP (dentin sialophosphoprotein)
- AHNAK (AHNAK nucleoprotein)
- FOS (Fos proto-oncogene, AP-1 transcription factor subunit)
- PTMA (prothymosin alpha)
- HSPA5 (heat shock protein family A (Hsp70) member 5)
- LOC102724023 (glutamine amidotransferase class 1 domain containing 3B)
- TMSB10 (thymosin beta 10)
- PDIA3 (protein disulfide isomerase family A member 3)
- PABPC1 (poly(A) binding protein cytoplasmic 1)
- MLEC (malectin)
- CANX (calnexin)
- LDHA (lactate dehydrogenase A)
- HSP90AA1 (heat shock protein 90 alpha family class A member 1)
- PHLDA1 (pleckstrin homology like domain family A member 1)
- ITGA6 (integrin subunit alpha 6)
- TPM4 (tropomyosin 4)
- POTEF (POTE ankyrin domain family member F)
- NPM1 (nucleophosmin 1)
- PGK1 (phosphoglycerate kinase 1)
- EEF2 (eukaryotic translation elongation factor 2)
- RPS19 (ribosomal protein S19)
- ITPR2 (inositol 1,4,5-trisphosphate receptor type 2)
- SERPINB1 (serpin family B member 1)
- LOC112694756 (uncharaterized LOC112694756)
- H1-0 (H1.0 linker histone)
- RPL35A (ribosomal protein L35a)
- MUC17 (mucin 17, cell surface associated)
- KRT19 (keratin 19)
- S100A6 (S100 calcium binding protein A6)
- SCD (stearoyl-CoA desaturase)
- YBX1 (Y-box binding protein 1)
- NPSR1 (neuropeptide S receptor 1)
- MUC6 (mucin 6, oligomeric mucus/gel-forming (gene/pseudogene))
- TXNIP (thioredoxin interacting protein)
- EPCAM (epithelial cell adhesion molecule)
- LGALS4 (galectin 4)
- TSC22D1 (TSC22 domain family member 1)
- ACTG1 (actin gamma 1)
- CEMIP (cell migration inducing hyaluronidase 1)
- SPTBN1 (spectrin beta, non-erythrocytic 1)
- JUN (Jun proto-oncogene, AP-1 transcription factor subunit)
- HNRNPA1 (heterogeneous nuclear ribonucleoprotein A1)
- PIGR (polymeric immunoglobulin receptor)
- EGR1 (early growth response 1)
- PERP (p53 apoptosis effector related to PMP22)
- PPDPF (pancreatic progenitor cell differentiation and proliferation factor)
- CD55 (CD55 molecule (Cromer blood group))
- BCAT1 (branched chain amino acid transaminase 1)
- INSIG1 (insulin induced gene 1)
- ATP2B1 (ATPase plasma membrane Ca2+ transporting 1)
- CENPF (centromere protein F)
- LGALS3 (galectin 3)
- CLDN7 (claudin 7)
- CD46 (CD46 molecule)
- RPLP0 (ribosomal protein lateral stalk subunit P0)
- MT1X (metallothionein 1X)
- APLP2 (amyloid beta precursor like protein 2)
- GPHN (gephyrin)
- DNAJC5 (DnaJ heat shock protein family (Hsp40) member C5)
- IQGAP1 (IQ motif containing GTPase activating protein 1)
- NUCKS1 (nuclear casein kinase and cyclin dependent kinase substrate 1)
- HILPDA (hypoxia inducible lipid droplet associated)
- TMBIM6 (transmembrane BAX inhibitor motif containing 6)
- CALM2 (calmodulin 2)
- ANXA1 (annexin A1)
- ENO1 (enolase 1)
- SYNE2 (spectrin repeat containing nuclear envelope protein 2)
- RPS14 (ribosomal protein S14)
- ANP32B (acidic nuclear phosphoprotein 32 family member B)
- PCM1 (pericentriolar material 1)
- MTHFD2 (methylenetetrahydrofolate dehydrogenase (NADP+ dependent) 2, methenyltetrahydrofolate cyclohydrolase)
- CALM1 (calmodulin 1)
- AGR2 (anterior gradient 2, protein disulphide isomerase family member)
- HMGCS1 (3-hydroxy-3-methylglutaryl-CoA synthase 1)
- ATP5F1B (ATP synthase F1 subunit beta)
- EEF1G (eukaryotic translation elongation factor 1 gamma)
- TFF3 (trefoil factor 3)
- RPL21 (ribosomal protein L21)
- DSTN (destrin, actin depolymerizing factor)
- CDK6 (cyclin dependent kinase 6)
- KRT8 (keratin 8)
- EIF4A1 (eukaryotic translation initiation factor 4A1)
- LDHB (lactate dehydrogenase B)
- LYZ (lysozyme)
- DEK (DEK proto-oncogene)
- LRRFIP1 (LRR binding FLII interacting protein 1)
- NRN1 (neuritin 1)
- TOP2A (DNA topoisomerase II alpha)
- TUBA1B (tubulin alpha 1b)
- EMP1 (epithelial membrane protein 1)
- ROCK2 (Rho associated coiled-coil containing protein kinase 2)
